Berberine (chloride hydrate)_SW480
Homo sapiens, Harmonizome dataset Tahoe Therapeutics Tahoe 100M Perturbation Atlas

Berberine (chloride hydrate) perturbation in SW480 cell line (Tahoe Therapeutics)

Set type: drug perturbation
Association: gene-drug perturbation associations by differential expression of gene following drug perturbation
Measurement: gene expression by RNA-seq

Increased expression (100):
HSP90AA1 ROBO2 SDK1 NAV2 ASPH SLC5A3 GBE1 BACE2 ANO1 AHNAK POTEF SLC2A3 CCND1 RAD51B PTMA AKAP12 MRPS6 CD44 HSP90B1 TPT1 INTS6 LRMDA HNRNPU WWOX ADGRL2
NTSR1 CHST11 HSPA8 SAMD4A FHIT HSPD1 EGFR IMMP2L HNRNPA2B1 RBP1 EXOC4 IL1RAPL1 TPM3 ENO1 SET LDHA CADM1 PKM ATP1B3 DNAJC5 SLC1A5 PDGFA SPTAN1 APLP2 TBC1D4
CLSTN2 GULP1 AGAP1 SKAP1 SORBS1 HSPH1 SPDYA PHLDB2 ZNF704 CACNB4 MKI67 IGF2 KIZ TNIK ROCK2 CUX1 PTPRG FNIP1 ZKSCAN1 GLI3 FOXN3 ARHGEF3 DEK NPAS2 EMP1
BCAR3 IPO7 CSMD3 MYOF PUS7 FAT1 EPB41L4A DNAJC15 RABGAP1L AATF HIP1 MSN CEP112 GALNT18 PRKDC ANLN HNRNPR YWHAG RPS8 GNPDA1 MYO10 IQGAP2 PRELID2 IGFBP3 BNIP3L

Decreased expression (100):
- NKD1 (NKD inhibitor of Wnt signaling pathway 1)
- GAPDH (glyceraldehyde-3-phosphate dehydrogenase)
- LOC102724023 (glutamine amidotransferase class 1 domain containing 3B)
- TMSB10 (thymosin beta 10)
- SYT1 (synaptotagmin 1)
- EGR1 (early growth response 1)
- DCBLD2 (discoidin, CUB and LCCL domain containing 2)
- EEF2 (eukaryotic translation elongation factor 2)
- GARS1 (glycyl-tRNA synthetase 1)
- RUNX1 (RUNX family transcription factor 1)
- IARS1 (isoleucyl-tRNA synthetase 1)
- NCEH1 (neutral cholesterol ester hydrolase 1)
- PABPC1 (poly(A) binding protein cytoplasmic 1)
- FYN (FYN proto-oncogene, Src family tyrosine kinase)
- BCL2L1 (BCL2 like 1)
- RPS3 (ribosomal protein S3)
- ROBO1 (roundabout guidance receptor 1)
- ETNK1 (ethanolamine kinase 1)
- SEMA3A (semaphorin 3A)
- LMO7 (LIM domain 7)
- NFAT5 (nuclear factor of activated T cells 5)
- B4GALT5 (beta-1,4-galactosyltransferase 5)
- SPRED2 (sprouty related EVH1 domain containing 2)
- NF1 (neurofibromin 1)
- ZFAND3 (zinc finger AN1-type containing 3)
- PTPN14 (protein tyrosine phosphatase non-receptor type 14)
- SNTB1 (syntrophin beta 1)
- THOC2 (THO complex subunit 2)
- PROX1 (prospero homeobox 1)
- EIF1 (eukaryotic translation initiation factor 1)
- RPS19 (ribosomal protein S19)
- SPATA13 (spermatogenesis associated 13)
- RBM39 (RNA binding motif protein 39)
- JMJD1C (jumonji domain containing 1C)
- POLR2A (RNA polymerase II subunit A)
- MON2 (MON2 regulator of endosome-to-Golgi trafficking)
- KLF6 (KLF transcription factor 6)
- ACTN4 (actinin alpha 4)
- SEC31A (SEC31 homolog A, COPII component)
- SLC38A1 (solute carrier family 38 member 1)
- ASNS (asparagine synthetase (glutamine-hydrolyzing))
- WDFY2 (WD repeat and FYVE domain containing 2)
- RASSF6 (Ras association domain family member 6)
- PHLDA1 (pleckstrin homology like domain family A member 1)
- PRRC2C (proline rich coiled-coil 2C)
- NUDT4 (nudix hydrolase 4)
- CCDC82 (coiled-coil domain containing 82)
- TMEM41B (transmembrane protein 41B)
- RACK1 (receptor for activated C kinase 1)
- TGFBR2 (transforming growth factor beta receptor 2)
- ACTG1 (actin gamma 1)
- ATXN1 (ataxin 1)
- EFNB2 (ephrin B2)
- RPL18 (ribosomal protein L18)
- OGA (O-GlcNAcase)
- ARL6IP1 (ARL6 interacting reticulophagy regulator 1)
- MAML2 (mastermind like transcriptional coactivator 2)
- AOPEP (aminopeptidase O (putative))
- RPL12 (ribosomal protein L12)
- CEP95 (centrosomal protein 95)
- SETD5 (SET domain containing 5)
- ITPR2 (inositol 1,4,5-trisphosphate receptor type 2)
- ABHD2 (abhydrolase domain containing 2, acylglycerol lipase)
- SLC25A5 (solute carrier family 25 member 5)
- P4HB (prolyl 4-hydroxylase subunit beta)
- BIRC6 (baculoviral IAP repeat containing 6)
- FOXP1 (forkhead box P1)
- TMEM123 (transmembrane protein 123)
- AP3B1 (adaptor related protein complex 3 subunit beta 1)
- EIF4A1 (eukaryotic translation initiation factor 4A1)
- NACA (nascent polypeptide associated complex subunit alpha)
- APBB2 (amyloid beta precursor protein binding family B member 2)
- RPS6KA3 (ribosomal protein S6 kinase A3)
- CELF1 (CUGBP Elav-like family member 1)
- NKTR (natural killer cell triggering receptor)
- BRWD3 (bromodomain and WD repeat domain containing 3)
- DUSP6 (dual specificity phosphatase 6)
- CD46 (CD46 molecule)
- GLG1 (golgi glycoprotein 1)
- RPL32 (ribosomal protein L32)
- RPS12 (ribosomal protein S12)
- RICTOR (RPTOR independent companion of MTOR complex 2)
- ANKRD10 (ankyrin repeat domain 10)
- SOX4 (SRY-box transcription factor 4)
- SLC7A11 (solute carrier family 7 member 11)
- RPS4X (ribosomal protein S4 X-linked)
- RPL23 (ribosomal protein L23)
- TARS1 (threonyl-tRNA synthetase 1)
- SON (SON DNA and RNA binding protein)
- KMT2C (lysine methyltransferase 2C)
- GCC2 (GRIP and coiled-coil domain containing 2)
- NIPBL (NIPBL cohesin loading factor)
- UTRN (utrophin)
- LOC112694756 (uncharaterized LOC112694756)
- DST (dystonin)
- DLG1 (discs large MAGUK scaffold protein 1)
- ATF4 (activating transcription factor 4)
- CSDE1 (cold shock domain containing E1)
- VMP1 (vacuole membrane protein 1)
- SH3D19 (SH3 domain containing 19)
